arcaine
Homo sapiens, DSigDB

Evidence: expression signature from Connectivity Map microarrays

Down in HL60 cells (1):
PMCH

Up in HL60 cells (2):
RPS11, RPL37A
